Set: BRD-K15098674
Species: Homo sapiens
Database: Harmonizome dataset LINCS L1000 CMAP Chemical Perturbation Consensus Signatures
Set type: small molecule perturbation
Association: gene-small molecule associations by differential expression of gene following small molecule perturbation
Measurement: gene expression by L1000 assay

Increased expression (181):
CRLF3, IL10RB, CAMK1D, SIVA1, KATNA1, FKBP14, LIN7B, KLK5, RADX, SAR1B, SERPINA5, ICAM5, HSD17B2, GFOD1, ENDOU, FAABTP, MAGT1, TMEM40, MTFR1, PLSCR1, SFT2D2, ZNHIT1, IL1R2, ZNF44, NAA10,
ILKAP, ZNF557, MARK3, SYK, HCCS, SNAP29, ZNF362, ZNF14, IRAK4, CA3, ETFDH, LGALSL, SLC30A1, WBP4, ATP6V0B, C21orf91, MACO1, TOB1, TMEM50B, TRAPPC2, C6, LMAN2, DBF4B, HUS1, MFSD11,
TMEM70, CGRRF1, SSR4, MOB3B, CNIH4, EMC7, RMND5A, ZNF432, PLLP, GUK1, LRRFIP2, HIGD1A, SLC31A1, ABHD18, CYP2C18, HPSE, CHCHD7, COX6A2, PDYN, PHKG2, SERPINA6, SPSB1, ACAA1, TAX1BP1, TAF12,
GID8, IP6K2, ZNF79, ADIRF, BUD31, MYL2, ATP5IF1, TMUB2, NSUN3, NANS, FBXW7, SREK1IP1, IL36RN, DMTF1, MYH7, WDR47, NARF, RNFT1, ORC6, RAB8B, ATXN3, CRCT1, HADHA, MXD4, MTERF4,
IFT20, DUSP9, C8G, CPB2, AGXT, LRRC37A3, AHCY, OSBPL2, PCSK6, EIF1B, ZNF200, TM2D3, R3HCC1L, RBMX2, ZNF654, HSD17B7, ENY2, CINP, RMC1, VPS4B, CBX8, TSLIG2, DAPP1, H2AC6, ADH1B,
PCK1, CSNK1G1, NAGK, SLC31A2, YJU2B, AKIRIN1, RWDD2A, GTF2E1, CCNG2, TM4SF5, RPP14, RNF103, MRPL18, STRN, ACTR6, SEC24C, SLC9A6, VAMP5, NPIPB3, SLC25A28, MRPS31, ULBP2, CDK7, TST, GINS4,
LCMT1, ACOT8, HSD11B1, TUBA3D, HSPA4L, INSL5, LGALS4, L1CAM, UQCR11, COPE, ARK2N, DCXR, UBE2W, COL17A1, LDB3, TNNI3, CTR9, SDF2, NRBF2, GTF2B, ZNF271P, MXD3, MYOM2, SLC35A1, GHR,
SLC33A1, TANK, UFD1, TREX2, HAGH, HAL

Decreased expression (227):
DLGAP5, GTF3C2, MXRA8, SLC11A2, HDGF, EIF4B, MLLT11, TNFSF12, HNRNPUL1, ERBB2, SCRN1, RPH3AL, SRRM1, BICRAL, ANP32A, REPIN1, HNRNPU, ALG8, FBRS, HIF1A, LINC01963, KAT7, SLC25A13, SMG7, PGAP3,
ROR1, BBS1, MTARC1, CDK2AP1, TSKU, KANK2, GTF2IRD1, SPG21, SDR39U1, NOL9, TENM4, SALL2, ALDH3B1, FAM168A, ATXN10, SEPHS1, TFAP4, SVIL, MYH10, HES1, HNRNPD, PMF1, PHC1, SATB1, THADA,
BEX3, PFN2, RUNX2, ANP32E, SNU13, ZNF532, UBE2Z, NCOA1, PSME3, ADD2, LINC01278, NFKB1, TP53, JADE1, CST4, FUBP3, ANXA1, OLFML2A, CORO2B, TPCN1, FAM86B1, SLC5A6, S100A7, TAF6, SLC22A3,
ZNF783, CRIM1, RNF220, SYDE1, OR7C1, PUM3, AKR1B1, DALRD3, THAP12, DNAJC13, SMR3B, TNF, MTHFD1, GSE1, SSRP1, NAGLU, ARHGEF17, RAB1B, ITGB2, ZBTB22, LAMC1, IGHMBP2, CYP24A1, RASA1, LRRC14,
USP10, USP7, NOL6, TMCO6, KDM3B, SEPTIN9, LASP1, KEAP1, PBX1, SLC29A1, VPS35L, TFE3, ARMCX2, RSAD1, BRD3, IL17A, MEPCE, SINHCAF, DGCR11, SERBP1, NSD2, IKBKE, SIK3, PHB2, TM9SF4,
SMARCD1, WIPF1, PPP1R11, TRIM44, IPO9, NUDT7, APBA2, TGM2, DDR1, ZNF318, FBL, SLC4A1, CAMSAP1, PFN1, QRICH1, PDLIM4, CBX5, UBAP2L, OBSL1, FOXN1, CARD9, TLCD3A, NRSN2, SPART, PFAS,
DNM1, KDELR3, MTMR2, DPP3, C3orf18, UPF3A, JADE2, RUSC1, SPRR1B, CST2, LOXL2, ACP6, INTS3, MED13L, SENP6, NDRG3, MGAM, ITGA3, EML3, ARAP1, PPP4R1, EHBP1, NME4, PLEKHB1, DPAGT1,
GALC, MAN1C1, ORAI3, N4BP3, EEF2KMT, H2AX, SCARF1, PRKCA, ENO2, UBL3, IRF2BP1, TRIP6, TNIK, TOR4A, COX10, ZNF639, ZNF512B, ABL1, FLT3LG, GRSF1, TGFBRAP1, POMGNT1, PKP4, DNAAF5, ZMYM4,
MLH3, SETD1A, TTC28, DENND5A, NAA40, SOX9, TSPYL4, TTLL1, FSTL1, MYH9, CAPN1, ZC3H12A, BTBD2, SPDL1, OXSR1, GSPT1, HMGN2, PTPN9, KCTD14, FLOT1, SLC6A6, ANKRD17, SCARA3, POGK, MLLT3,
ILF3, SNCAIP
